Organism: Homo sapiens
Source: Enrichr library LINCS L1000 Chem Pert Consensus Sigs
Set type: genes differentially expressed after treatment with a drug or compound
Resource: https://maayanlab.cloud/sigcom-lincs/#/Download

Up-regulated or higher (244):
ABHD17A, ACO2, AK1, ALDH18A1, APOBEC3B, APOLD1, AQP8, ARID5B, ARPC1B, ASPA, ATP5MC3, ATP5PF, ATP6V0E2, AZU1, BLM, BMP2, BPI, BRCA1, BTBD3, C3, CADM1, CALM3, CAMP, CCL2, CCN2,
CD177, CD36, CDC20, CDC25A, CDCA4, CDK2, CDK2AP1, CDK6, CDKN2C, CEACAM1, CEACAM8, CENPU, CFB, CFLAR, CGA, CHN1, CHP2, CIB1, CKB, CLC, CLDN8, COL3A1, COL5A1, COL5A2, COL7A1,
COPS7A, COPZ2, COX5A, CRTC3, CTSG, CXCL13, DDX39A, DEF8, DEFA4, DHDDS, DHRS11, DLD, DNAJC9, DTL, EDN3, EGFL6, EGR2, EGR3, ELANE, ENDOD1, EPHB2, FABP5, FASTKD5, FEN1, FERMT2,
FHL2, FIS1, FOXD1, FOXM1, FSD1, GALNT1, GALNT12, GINS1, GINS2, GNAS, GNB2, GNG10, GPC3, GPI, GPM6B, GPX1, GREM1, GRK2, HACD1, HELLS, HERC2, HEY1, HHEX, HIGD1A, HLA-DQA1,
HMG20B, HMGCS1, HOXA11, HSD11B2, IDH2, IDH3A, IDH3B, IL32, ILK, IMPA2, ITGA6, KCNJ16, KLHL21, KRT10, KRT14, KRT17, KRT5, LAMC1, LCN2, LIG1, LRRN3, LTF, MAF, MCM10, MCM2,
MCM3, MCM5, MCM6, MECOM, MEF2C, MEIS1, MEOX2, MICALL1, MMP8, MMP9, MPST, MS4A3, MSLN, MSRB2, MXRA5, MXRA7, MYBL2, NCF4, NDUFA6, NDUFV1, NEFM, NME4, NMT2, NNMT, NOTCH1,
NR3C2, NRIP3, NT5DC2, OLFM4, ORM1, OXA1L, PACSIN3, PCLAF, PCNA, PDHA1, PHB2, PHYH, PI3, PIP4K2B, PIP5K1B, PKP1, PLPPR4, PLXNB1, POP7, POSTN, PRAME, PRC1, PRDX2, PRG2, PRKAR2A,
PRPF31, PRSS3, PSMB8, PSMC2, PSMD10, PVALB, RALY, RCAN1, RFXANK, RGS1, RHOBTB3, RPL10, RRM2, S100A12, S100A6, S100A9, S100P, SAMSN1, SCAND1, SCO2, SEMA5A, SERPINB2, SERPINB4, SFRP1, SKP2,
SLC26A2, SLC4A4, SMAD2, SMTN, SNRK, SNRNP25, SOD2, SPP1, ST6GALNAC2, STAM, STUB1, STXBP2, STXBP6, SUB1, SUCLG1, SUV39H1, TACC3, TAL1, TATDN2, TEX2, TFF3, TGFB1, TGFB1I1, TLE4, TOX,
TP53I3, TPGS2, TPX2, TRAF3IP2, TRIM14, TSPAN3, TST, TYMS, UBAC1, UQCRC1, UQCRC2, UQCRFS1, USP7, VRK1, WFDC2, YWHAH, ZNF652, ZW10, ZWINT

Down-regulated or lower (239):
CHST15, UCHL1, KLK11, ARHGAP12, ADGRG2, MMP10, FBP1, IGFBP2, SLC14A1, CYP39A1, CXADR, HSD11B1, PLAU, SYT17, PEG3, PCSK5, TM4SF1, EPCAM, CD163, TPD52, L1TD1, TNFSF13, PTGIS, CCNG2, ABCA8,
HSPA1A, FUT8, DNAJC12, SDCBP, PLIN2, P3H2, DNAJB4, STK3, CNPY3, NUP85, TSPAN8, MXI1, HOXC6, PAPSS2, STN1, RPA3, SLCO1B3, HGF, FGF13, TFPI, PLAAT3, CLIC2, CAV2, NANOG, FUT9,
CD200, MAP7, RCN1, IL1R1, HILPDA, SARAF, DDIT4, IGFBP1, CASP7, GPX2, INTS8, EPHX1, MS4A4A, DIAPH2, PSPC1, LMBRD1, IKZF1, GADD45B, GATA6, CLU, ABCC3, SERPING1, HSPA6, CYP3A5, RPS4Y1,
ARHGAP29, CXCL12, THBD, UGT2B15, AIF1, DNAJB1, CDC25B, AKR1B10, AOX1, SHB, MYRF, PSD3, CTNND1, WNT5A, BMP4, PLAAT4, STC1, ZNF165, WLS, NAA16, NELL2, CFI, NEU1, SOAT1, MMD,
TM4SF4, ANXA1, SHTN1, LY86, DPYSL3, CD300A, HYOU1, ERAP2, SCD, DPYD, KIF5C, ATP6V1D, EFHD1, MARCO, ALDH1A3, SLC38A6, SDC1, APOC1, MLPH, LY96, TRIM36, TOX3, ETNK1, MYBPC1, ST3GAL5,
RBP1, DPP4, CNOT4, RAB20, INSIG1, COQ8A, CTSW, DCLK1, ID4, BIK, SLC46A3, ITFG1, CTSC, IL13RA2, CFD, UPP1, PLPP2, CPVL, DNAJA1, RBPJ, NPY1R, RBM47, ADRB2, HMOX1, ZNF140,
F2RL1, MDFIC, DHCR24, C7, CASP4, AMIGO2, SKAP2, SORL1, IRS1, CXCL5, PTPN2, AXL, VAT1, ACAT2, LEPR, KRT7, IL15, PURA, ZHX2, HSPH1, SELENOP, SLC12A2, FGG, STAR, ADIRF,
CD55, NRN1, SRPX, MZB1, IRX5, CERS2, KMO, SLC39A8, SLC35A5, DEPP1, LRP4, COLEC12, FKBP2, PRPF3, CTH, ZBTB18, PARP8, SERPINB1, APOD, SPINT2, ASPH, CEMIP, ENPP2, STEAP1, INHBB,
KIAA0753, SYT1, DUSP5, KRT19, HSP90B1, SLC38A2, PAM, CITED2, AGR2, AZGP1, NRCAM, AUTS2, PDGFRA, TAX1BP1, INTS6, CRK, TARP, WBP2, HEATR1, SDS, BLNK, C1QB, MSMO1, MMP3, BAZ2B,
SLC1A1, MAPK13, CLGN, PLA2G2A, NPTX2, IGFBP5, BAG3, DSE, ST6GALNAC5, AQP3, KAZN, TNFRSF17, ALCAM, HS3ST1

Set: CAY-10577
